Organism: Homo sapiens
Source: Enrichr library LINCS L1000 Chem Pert
Set type: genes differentially expressed after treatment with a drug or compound
Resource: https://clue.io/

Up-regulated or higher (29):
MYOF DDR1 IGFBP4 SRGN MT1H CENPE PSD3 CAPG S100A6 PLAAT3 TGM2 EFHD1 SERPINA3 CTSG DSP RPS6KA1 MMP7 CST6 CPM MYB FGFR2 SATB2 GSTM3 ACTN1 HIPK2
CHPT1 KRT19 GNA11 KRT7

Down-regulated or lower (21):
AKR1C2 CEBPA DAPK1 LYPD1 DHRS2 DIPK1A TMT1A DDC SERPINF1 IGLL1 IFRD2 VDAC1 AKR1C1 C6orf62 HLA-DQA1 TTN MN1 ATP2A3 EIF5A AKR1C3 FKBP11

Gene set: LJP007 HEPG2 24H-tivozanib-3.33
